Organism: Homo sapiens
Source: Harmonizome dataset LINCS L1000 CMAP Chemical Perturbation Consensus Signatures
Set type: small molecule perturbation
Association: gene-small molecule associations by differential expression of gene following small molecule perturbation
Measurement: gene expression by L1000 assay

Increased expression (9):
- EPHB2 (EPH receptor B2)
- FABP6 (fatty acid binding protein 6)
- TIMP2 (TIMP metallopeptidase inhibitor 2)
- GPA33 (glycoprotein A33)
- UNC93A (unc-93 homolog A)
- C1orf21 (chromosome 1 open reading frame 21)
- DEFA5 (defensin alpha 5)
- NOX1 (NADPH oxidase 1)
- CDK6 (cyclin dependent kinase 6)

Decreased expression (7):
- NFKBIB (NFKB inhibitor beta)
- IFRD2 (interferon related developmental regulator 2)
- GAPVD1 (GTPase activating protein and VPS9 domains 1)
- CORO1A (coronin 1A)
- AMIGO2 (adhesion molecule with Ig like domain 2)
- ZBED2 (zinc finger BED-type containing 2)
- ISOC1 (isochorismatase domain containing 1)

Gene set: eucatropine
